HMGN2
Homo sapiens, CM4AI KOLF21J CRISPRi Gene Perturbation Atlas, Harmonizome

Up-regulated genes (184):
A3GALT2, A4GALT, AAMDC, ABHD15, ADAD2, AGPAT4, ALX4, ANAPC7, APLNR, ASB12, B4GALNT2, BCL2L15, BTNL2, C17orf113, C18orf63, C3orf18, C4BPA, C6orf47, CA13, CAMK2A, CAPSL, CARD16, CARNS1, CCDC187, CCER2,
CCN2, CD209, CD34, CD5, CEACAM18, CELA2A, CELA3B, CERKL, CFAP97D2, CHRDL2, CLDN22, COX4I1, CPA4, CTSZ, CTXN3, CXCL13, CXorf65, CYP2D6, DAPP1, DEPP1, DNASE1L2, EGR3, ELAVL4, ELP4, ENDOU,
ENTPD3, EOMES, EP300, EPO, ERG28, EXOC3L4, FABP12, FAM240C, FAM90A26, FGFBP1, FGG, GABRA6, GALNT5, GAS2L3, GATA2, GDF6, GDF9, GGN, GJA3, GJB6, GLIPR1L2, GLYATL3, GOLGA8T, GPR22, GRAPL,
HHEX, HHIP, HLA-DOB, HLX, HMBOX1, HPGDS, HRCT1, HSD17B13, HTR6, IL1RN, IL2RA, KCNC2, KCNT1, KIAA1755, KLHL1, KLHL41, LILRA6, LIMS3, LIX1, LMX1A, LONRF3, LPAR5, LRRC10B, LRRC71, LTF,
LY6K, LY96, M6PR, MAG, MCRS1, MEIOSIN, MICU3, MLC1, MT1A, MTCH1, MTPN, NACA2, NNMT, NPFFR2, NPPB, NPR3, NPY2R, NR4A3, NUPR1, OOSP4B, OPTC, OR10AG1, OR13C3, OR2B11, OR51A7,
OR52H1, OR8D4, ORM1, OTOA, OTOP1, PABPC1L2B, PADI6, PARP11, PATE1, PAX7, PDCD10, PHOX2A, PLA1A, PLA2G2C, PLA2G5, PLEKHA7, PLGLB2, PLIN4, PRG3, PVRIG, RANBP6, RASGRP3, RGR, RNASE6, RRP8,
S100P, SAMD9, SERPINA11, SLC12A3, SLC25A41, SLC30A4, SNAI2, SPATA1, SPATA31A6, SPDYC, SPOUT1, SRD5A2, SRMS, ST8SIA4, TEKT1, TEX50, TIGIT, TIMM50, TMPRSS11A, TNNI2, TRIM31, TTC4, UBXN2B, UPB1, UQCC2,
USH1G, VSX1, ZEB2, ZMYND10, ZNF200, ZNF257, ZNF432, ZNF467, ZNF705B
